Organism: Homo sapiens
Source: Enrichr library RummaGEO DrugPerturbations 2025
Set type: genes differentially expressed after treatment with a drug or compound
Resource: https://rummageo.com/

Up-regulated or higher (499):
AAAS, AATF, ABAT, ABCA2, ACSL3, ACTR2, ADAM15, ADAM9, ADAMTS1, ADAR, ADSS2, AEN, AFDN, AHCY, AKAP11, ANK2, ANKRD12, ANXA2, ARB2A, ARFGAP3, ARHGAP26, ARHGEF11, ARHGEF2, ARID4B, ARL16,
ARV1, ASS1, ASXL1, ATG4D, ATP2B1, ATP5MC2, ATP5MC3, ATP6V1D, AVIL, AZIN1, B4GALNT1, BCL2L1, BIRC2, BLOC1S2, BNIP3L, BRIP1, BTF3L4, BUB1B, C1D, C1orf35, C5, C5orf24, CAB39, CADM4, CAPZA1,
CARHSP1, CASK, CBX6, CCDC80, CCNA2, CCND2, CCNG1, CCNY, CCT5, CCT8, CD274, CDC34, CDC42EP3, CDK4, CELF1, CENPE, CEP97, CHAF1A, CHCHD2, CHCHD3, CHD3, CHD7, CHD8, CHERP, CHMP5,
CIRBP, CKAP4, CLASP1, CLINT1, CLOCK, CLPB, CLSPN, CMIP, COA1, COG3, COL2A1, COL4A2, COL5A1, COLEC11, COMT, COQ10A, CORO1B, COX11, CPSF7, CSDE1, CSE1L, CSTF3, CWF19L2, CXXC1, CYB561,
DAAM1, DAG1, DCTD, DDI2, DDIT3, DDOST, DDX18, DEPDC1, DGCR2, DLGAP5, DMBT1, DNAJC5, DOT1L, DPF2, DRG2, DUSP13A, DYRK2, EHBP1, EIF1AY, EIF2S2, EIF3A, EIF3B, EIF3G, EIF3I, EIF4A3,
EIF5, ELAVL1, EMC1, ENTPD8, ESYT2, ETV1, EXOSC2, EXT1, FAABTP, FANCD2, FBXL7, FBXO34, FBXW4, FGFR4, FIGNL1, FJX1, FKBP10, FNBP1L, FNTA, FOXP2, FTH1, FUS, G3BP2, GABARAPL2, GADD45A,
GAS2L3, GFPT1, GHDC, GLI1, GLO1, GNG5, GNL3L, GOLPH3L, GORASP2, GPSM1, GRB2, GSDME, GTF2B, GTF2F1, GTPBP1, GTPBP2, H3-3B, HACD2, HADHA, HDGF, HDGFL3, HDLBP, HEG1, HELZ, HHIP,
HIBADH, HIPK1, HMGN2, HMGN4, HNRNPAB, HNRNPK, HSP90AB1, HSPA5, HSPA8, HSPD1, HUWE1, IARS1, IER2, IGF1R, IGF2BP2, ILF2, ILF3, ILKAP, IMMT, INCENP, IPO7, ISG20L2, ITGA6, ITM2B, JAKMIP3,
JPT1, KCNN4, KDELR2, KIF18A, KIF23, KLHDC3, KLHL12, KLHL42, KNTC1, KPNB1, KTN1, LAMTOR1, LDLR, LGR4, LIMCH1, LMNB1, LMNB2, LMO4, LPIN2, LRPPRC, LUC7L3, LZIC, MANEAL, MAP4, MAPK9,
MARK3, MBD6, MCC, MCM6, MCM8, MED27, MED29, METRN, METTL18, MIA3, MIDEAS, MIS18A, MON2, MORF4L2, MPC1, MPRIP, MRPL1, MRPS2, MSH2, MTA2, MTHFD1, MYDGF, MYH9, MYL12A, MYO5B,
MYPN, NAA40, NACA, NAE1, NASP, NAV1, NCOA6, NDUFAF1, NDUFB4, NDUFC2, NEMF, NENF, NINJ1, NKTR, NME6, NNMT, NOL11, NONO, NR2C2AP, NRCAM, NSD3, NUCB2, NUMA1, NXT1, OAS3,
OLFML2B, OSBPL9, OXNAD1, PABPC4, PACSIN2, PAGR1, PALM2AKAP2, PANK3, PARG, PARP1, PARP11, PCSK5, PDCD6IP, PDIA3, PECAM1, PEG10, PEPD, PEX10, PFAS, PHACTR1, PHC1, PHF1, PHF20L1, PHGDH, PHTF2,
PIKFYVE, PITX3, PKDCC, PKM, PLEKHA5, PLXNA4, PLXNB2, PMS2, PODXL, POLA1, POLR1B, POLR2M, PON2, PPARA, PRC1, PRPF38B, PRPF4, PSEN1, PSMA6, PSMD8, PTP4A2, PTPN1, PTPN11, PTPRF, QKI,
QSER1, RAB33B, RAB7A, RALGPS2, RBBP6, RCC1L, REPIN1, RFC5, RHBDF1, RHOBTB3, RMDN3, RNF144A, RNF150, RNF187, RNF31, RNPEP, RNPS1, RPAP2, RPL10A, RPL18, RPL19, RPL26, RPL27A, RPL3, RPL32,
RPL37, RPL37A, RPL9, RPLP1, RPS12, RPS15, RPS15A, RPS19, RPSA, RTCA, RTF2, SAMD4A, SART1, SCD, SCRN1, SEC14L1, SEC24D, SEH1L, SEMA3C, SEMA6C, SEPTIN9, SET, SETD5, SETX, SF1,
SF3B3, SFPQ, SGTA, SH3KBP1, SHISA5, SHPRH, SLAIN2, SLC16A1, SLC25A6, SLC35E2B, SLC38A6, SLC38A7, SLC39A1, SLC44A1, SLC46A3, SLC4A11, SLC71A2, SLC7A1, SLC7A3, SLCO3A1, SLF2, SLTM, SMARCA4, SMARCC2, SMARCE1,
SMC4, SNRPB, SNX19, SNX2, SON, SPAG9, SPARC, SPATS2, SPPL2A, SQLE, SREBF2, SRGAP1, SRRM1, SRRM2, SRSF1, SRSF10, SRSF6, SSX2IP, STAC3, STAT2, STK26, STT3B, SYNCRIP, TAOK1, TFCP2,
TFE3, TGFBR1, THADA, TIA1, TIMM22, TIMP1, TMA7, TMEM131, TMEM167A, TNFAIP8, TNNC1, TNNT2, TNRC6C, TOMM34, TOMM5, TOP2A, TPGS1, TPI1, TPM4, TPT1, TRAF4, TRAK1, TRIB3, TRIM16, TRMT112,
TRPT1, TSPAN3, TSR2, TUFM, TUT4, UBA1, UBA2, UBR4, UNG, UQCC1, USP22, USP36, USP37, USP47, VAV2, VBP1, VEZF1, VIM, VPS26C, VPS72, WASHC2C, WDR12, WDR37, WDR5, WDR6,
WSCD1, XPO7, YBX3, YPEL5, YWHAH, YY1, ZBTB35, ZBTB39, ZC3H11A, ZC3H4, ZCCHC2, ZFHX4, ZFP82, ZFR, ZMAT2, ZNF134, ZNF248, ZNF326, ZNF440, ZNF445, ZNF57, ZNF697, ZNF765, ZSCAN29

Down-regulated or lower (436):
HLA-C, NAT9, DDIT4, NIPSNAP1, OLFML2A, BCAT2, TIAL1, RAB3IP, MCFD2, KIF1B, HM13, DYM, STAG2, GPSM2, MRPL13, ZNF585A, ERLIN2, KDM5D, STAT3, STIMATE-MUSTN1, CYTH2, SNRNP40, DDX5, RNPC3, SRCAP,
EP400, ADAM17, PSMA7, MAP4K5, MAPKAPK2, RBFOX2, ZNF730, FNDC3B, MCM3, PLEKHA4, SLC1A5, RPL13A, IFT122, RPL23A, RPL23, PLAT, ARHGAP32, DCTN2, CALR, AGO4, SGCD, ANLN, TFDP2, SS18L1, RTRAF,
ATP5PD, FEN1, BAZ1A, VCP, B4GALT5, KHDC4, MAPRE1, MRPL48, ACTG1, TRPC4AP, NSD2, ZNG1A, PIMREG, CLTCL1, RPL7A, RPL15, B3GALT5, CCNI, TMEM109, ST3GAL1, CEP112, SLC4A7, SPECC1L, MARCHF9, EIF4G2,
MXRA7, TRRAP, HSPG2, ECPAS, DSTN, CNIH4, AKIRIN1, DENND2B, FYCO1, SCYL3, ASB1, NRAS, CDKN2A, PRORP, TTYH2, INPPL1, CDCA7L, COPG2, ZNHIT6, PNN, ATG14, JTB, SEPTIN11, BRF1, STARD7,
POLK, ATXN10, VSIG2, TTR, NR1D2, MRPL35, SMG1, SKP1, HIF1AN, YWHAG, CTDSPL2, RPS8, ATRX, SHMT2, CDK5RAP3, ATP5ME, NUFIP2, NEB, POLE, CDC26, NAA10, PPIF, OFD1, SMARCA5, PXDN,
PHF5A, GPR155, WARS1, ZNF451, MYCL, FMN1, G6PC3, PPHLN1, SNRPD3, PCNX2, MADD, HEXA, SMAD2, PGP, RAB3GAP2, RAPH1, C1QTNF2, C22orf39, PARP16, SYNPO2L, GNAS, PTPDC1, XPOT, GART, UFM1,
RALGAPA2, SMAP1, ARF1, NDUFA10, TNFRSF1A, RPS27, ZNG1E, GTF2H2, MRPL37, MBNL2, MEF2C, RPN2, GANAB, ENGASE, TGIF2, SBNO1, ESPL1, BMAL2, PDS5B, KDELR2, WDR1, PDRG1, ADGRL2, RPS21, RABGAP1,
EEF1A1, GPN3, PCBP2, DERL1, MEST, RNF141, FNDC5, IFRD1, YLPM1, NGFR, MCRS1, NRBP2, CDK12, VPS35L, HMCN2, NABP1, RPL14, TBC1D9B, ZBTB25, SCCPDH, L3MBTL1, MAN1C1, GAA, RPS27L, GATM,
NBPF20, RNF111, ASAP2, OR5AS1, TMSB10, DZIP1, SGSM2, STIP1, MAP4K3, MICAL2, TMCO1, COL14A1, DDX46, SRBD1, SF3A1, TCEA2, COL6A1, RBM15, EDF1, NAP1L1, UBXN6, KANSL1, CLIC4, ABCE1, NPEPPS,
GPATCH2L, ANKZF1, ETF1, PFN2, HNRNPC, HSPA9, PTPRS, TAGLN2, KHDRBS1, PSMC6, RPS20, RPL12, PPP5C, SARS1, POTEF, ATP6V1B2, RPS17, APMAP, ZC3H15, RPS4X, CHRFAM7A, U2SURP, EIF3E, ABCB6, SNRPE,
CELSR3, RPS3A, PDCD4, CENPF, TMCO4, FKBP1A, RPL35, IMPA2, AK1, FARSA, SMC1A, OS9, TRIM28, RSL24D1, SRGAP2C, FSD1L, CBX5, NCAPG2, PTK2, NBPF10, CASP7, TLN2, ZDHHC5, PRKAR1A, PRXL2A,
SLC35A3, CAPN7, NOTCH2, TUBA1B, TNPO1, EEF2, PMEPA1, STXBP3, MSI2, COASY, SMARCB1, TIMELESS, PPIA, NIF3L1, EMC10, ALAD, RAB35, ZYG11B, C1QTNF1, TRAPPC10, RASA2, CDON, VAMP2, RNASEH1, METAP1,
MRPL34, THAP7, SMUG1, ADGRE5, TRIR, ANXA5, CRTAP, NSUN5, PABPC1L, SLC25A39, WNK1, CTSV, CKAP5, LGALS1, ALDH3A2, ANK1, PPP1CB, ST6GALNAC6, GINS2, SLC35E1, PPP1R7, VIPAS39, BIRC5, SLC7A5, YEATS4,
IDH2, APH1A, PLCG1, CDC23, RPS6, AK2, TEX261, KMT2C, GOLGA4, ZNF512, GPN2, RBPMS2, FBXL4, ADGRA3, RC3H2, KATNAL1, RPL4, SIKE1, MBD4, OGT, ANKRD40, ICE1, GPR107, GPX4, DEGS1,
CSPG4, MLF2, ZBTB10, EMD, LRIG3, ERO1A, CCNK, FBXO41, NATD1, SLC33A2, XRN1, LDHB, TMEM214, HNRNPU, TSEN54, SF3B6, MCM4, CAPN15, RACK1, WDR41, RPS16, MORC4, BLCAP, MAP6D1, MBD1,
RPLP0, PKN3, CDK5R1, RAP2C, PPP2R5C, RBM12, MLXIP, POLR2G, CACNB1, ENO1, AGRN, ELOB, DDHD2, CABLES1, NAT10, CDC7, MINDY2, KLF10, ADNP, EIF4H, VOPP1, RPL22L1, ALDH9A1, CD63, RPL6,
FAM133B, TUSC3, PIN4, FCGBP, TSPAN12, BAIAP2L1, HMGCR, TAF13, ZNF606, ACLY, UGCG, MYH14, ZNF234, TBC1D25, PDE4D, PLD3, RMND5B, SPTAN1, SCAP, SIPA1L3, DAPK1, KIF5B, FSCN1, ATP6AP1, STK25,
BTN3A3, GJB1, RPL17-C18orf32, TCF7L1, TGFBR2, RPS6KB1, SNRPA, SLC25A37, LIMK2, GAPDH, HBS1L

Set: GSE147240 3 V 7 DASATINIB HUMAN
Study: GSE147240
